Set: AF-89-AD94_0.01uM
Species: Homo sapiens
Database: Harmonizome dataset NIBR DRUG-seq U2OS MoA Box Gene Expression Profiles
Description: Dose=0.01uM, 5-Carboxamidotryptamine targeting HTR1F, HTR7 (Novartis, 1809)
Link: https://pubchem.ncbi.nlm.nih.gov/compound/1809
Set type: drug perturbation
Association: gene-drug perturbation associations by differential expression of gene following drug perturbation
Measurement: gene expression by RNA-seq

Increased expression (9):
GLS2, SNRPD2, MYL2, KRT18, TRMT112, MYL6, CDC20, C19orf33, RPS18

Decreased expression (19):
- OSBP (oxysterol binding protein)
- BOD1 (biorientation of chromosomes in cell division 1)
- XAGE1A (X antigen family member 1A)
- RFLNB (refilin B)
- ARPC2 (actin related protein 2/3 complex subunit 2)
- ADNP (activity dependent neuroprotector homeobox)
- ATIC (5-aminoimidazole-4-carboxamide ribonucleotide formyltransferase/IMP cyclohydrolase)
- MORF4L1 (mortality factor 4 like 1)
- BRD9 (bromodomain containing 9)
- REEP5 (receptor accessory protein 5)
- SEL1L3 (SEL1L family member 3)
- NUDT22 (nudix hydrolase 22)
- YIPF4 (Yip1 domain family member 4)
- ECI2 (enoyl-CoA delta isomerase 2)
- DHX15 (DEAH-box helicase 15)
- VBP1 (VHL binding protein 1)
- ARID5A (AT-rich interaction domain 5A)
- TRIAP1 (TP53 regulated inhibitor of apoptosis 1)
- MITD1 (microtubule interacting and trafficking domain containing 1)
